CHEK1
Homo sapiens, Harmonizome dataset LINCS L1000 CMAP CRISPR Knockout Consensus Signatures

checkpoint kinase 1. The protein encoded by this gene belongs to the Ser/Thr protein kinase family. It is required for checkpoint mediated cell cycle arrest in response to DNA damage or the presence of unreplicated DNA. This protein acts to integrate signals from ATM and ATR, two cell cycle proteins involved in DNA damage responses, that also associate with chromatin in meiotic prophase I. Phosphorylation of CDC25A protein phosphatase by this protein is required for cells to delay cell cycle progression in response to double-strand DNA breaks. Several alternatively spliced transcript variants have been found for this gene. [provided by RefSeq, Oct 2011] (NCBI Entrez Gene Database, 1111)

Link: https://ncbi.nlm.nih.gov/gene/1111
Set type: gene perturbation
Association: gene-gene associations by differential expression of gene A following perturbation of gene B
Measurement: gene expression by L1000 assay

Increased expression (249):
DNAJA3 CA2 ATF3 S100A9 SIK1 CXCL10 SGK1 LTF S100A12 NCF2 KRT17 HBD GADD45A GBP1 CXCL9 CDKN1A HOPX JUNB S100A8 H2AC6 CITED2 CSF2RB ANXA3 MMP9 EGR1
BASP1 WDR7 CD55 ARG1 SAT1 KRT14 RGS1 CXCL13 RHOB SRGN SERPINB2 GJA1 ARMCX3 HTRA1 H1-2 ALCAM MICAL2 KLK10 H2BC5 FSCN1 H1-0 MNDA CD74 TUBA4A EGR3
MICALL1 FOSB MAFB IDO1 C5AR1 SOCS1 RNF167 PTP4A1 PPP1R15A SELL RELB ZYX SERPINA1 CLC CD40 FCN1 CD69 BTG1 ACTN1 IRS2 HLA-DRA SERPINB5 BTG2 PIP5K1B CPA3
SESN1 IL32 BEX3 MAGEA3 PLEK CSRP3 RGCC SLC31A2 PMAIP1 AMPD3 ZNF185 BCL2A1 CYBB P2RY13 NR4A2 RUNX3 MCL1 FCGR3B SLC38A2 SNAI2 INHBB AQP9 MCOLN1 LCN2 CEBPB
SLC15A2 IER5 CYTIP S100P HSPA2 DEFA4 DNAJB2 MPO AHSP RGS2 HS2ST1 IER2 NAT1 PEA15 TCEAL9 BIN2 IL1RN CENPE CST7 NFKBIA FTH1 COL7A1 MLLT3 CPE SLAMF7
PDE4B LAMP3 CXCL2 GSTZ1 ARMCX1 RPS27L CXCL11 SERHL2 PLXNC1 BIRC3 KRT1 PRG2 TCIM HBB VNN2 GDF15 AQP3 BTG3 MOSPD1 FOS NR4A1 ARPP19 CLCN3 CHAC1 RABGGTB
LYPD3 KLK8 SLC22A4 LCP2 FGGY TNFAIP3 ENTPD1 GCH1 HLA-DRB1 DRC9 CD86 SIRPA TREM1 LY96 GALC MS4A4A KLF9 RFTN1 DCTN6 CEACAM8 ITK DUSP5 GATA2 CSTA LY75
ACO2 ID2 CTSS PDE2A KLF4 CLGN PRSS21 SLC27A2 IL1B DUSP2 GRAMD2B NCF4 MRPL40 BPI SLC4A1 CLEC4A DENND3 ZC3H12A ITPRID2 PKP1 VAMP7 IL2RG CDC37 EGR2 FGF13
PSTPIP2 MGRN1 FDXR CD36 CCL4 MARCKSL1 GPI MMP8 GARRE1 KLK11 P3H2 ABHD4 VEGFA LST1 ZFP36 UROD C1QA FOXO1 KLK5 ZNF395 IL15 TNNT1 KRT10 RAPGEF2 S100A2
TMEM158 CDK14 KIF20A SEC14L1 INHBA KLK7 SLC3A2 ABLIM1 GPR37 SLPI FPR1 MORC4 GPSM3 HECA DEFB4A MGAM KRT16 BTN3A3 CD83 ITGAM CHST15 PALMD SLC25A46 OLFML2A

Decreased expression (250):
MGP, KRT19, CHEK1, AKR1C2, AKR1C1, PCOLCE2, SRPX, AKR1B10, GAPDH, AKR1C3, IGF2BP3, CFD, PEG10, UCHL1, EPCAM, CTSZ, CYP1B1, SFRP1, FBLN1, PDGFRA, TUBB6, ALDH1A3, SYNM, ST14, GPX3,
GPC3, PTGIS, IGFBP6, FHL1, MYH11, CES1, BEX1, SPINK1, SERPINF1, F3, APLP2, STK39, CASP2, SSBP2, SCGB1A1, CFH, OLFM1, ACKR1, COMP, ITGBL1, THBS2, IRX5, AGR2, ADH1B, GNAS,
TUBB2B, PTN, A2M, TXNIP, TMEM255A, ADGRL2, COL14A1, MBL2, TFPI, TBL1XR1, CRYBG1, MAOA, S100A10, TGFBR3, ATP9A, ALB, CEBPA, HIP1, STT3A, THBS4, GLS, TMT1A, SLIT2, COL9A3, LAMB1,
SCRG1, PNMA8A, POLR2D, SIK3, IL17RB, NQO1, TMEM243, MATN2, SERPINA5, SNX7, SERPINA3, STC1, MXRA5, COLEC12, HOXC6, DKK1, PCOLCE, BAMBI, MELK, AEBP1, APOD, SPC25, PPP2R1B, CRISPLD2, MFAP4,
MDK, FIS1, NPTX2, SRPX2, HOXC10, JAM3, AFP, ACTG2, CYB5R2, PBX3, GLOD4, MPPED2, SSPN, BHLHE41, ACOX2, BAG2, CHRDL1, ANXA10, CRABP1, CDH1, AUTS2, DPYSL2, STMN2, THYN1, CHGB,
RGS5, DPT, NCAPD3, TM4SF1, ELOVL6, RNF128, RAG1, PLLP, ARHGEF40, RECQL, MAP3K1, INAVA, IL13RA2, PLCB4, BRINP1, COL6A1, CNPY3, KRT18, INA, FMO2, IL1R1, SERPING1, NFASC, HDAC1, ZSCAN18,
SLIT1, ADAMTS1, ATP1A2, GOLGA8A, MOXD1, EFHD1, CNN1, APOA2, LMOD1, ADIPOQ, KRT20, DCPS, HEBP2, YEATS4, BMPR1A, APOB, COL6A2, ETS1, DHRS3, PCLO, OLFML3, ELN, SGCE, B4GALT6, MTCL1,
LGALS4, MYOC, PPP1R1A, CLTA, ST3GAL5, ANXA5, DDR2, MAP1A, RAB25, MB, DSTN, NAA40, APOA1, KLHL7, CD1B, AHNAK, EIF5B, PSPH, B3GALNT1, HOXA5, SNAP25, PRKDC, PLPPR1, WASF1, ARHGEF10L,
GALNT12, UNG, ATP1B3, HS3ST1, CD1E, DES, FGFR1, MCM10, TMX4, PDGFRL, WWTR1, LPCAT1, LPIN1, S100B, LGALS3BP, CYBA, PGC, GINS2, LDOC1, SLC25A13, SKP2, EML4, CHEK2, TRIP13, USP7,
PGAP1, TM9SF3, DLAT, SPOCK1, CLSTN1, ANK2, DPYSL3, PABPC3, MMP16, MAB21L1, SOBP, PTCH1, SPINT2, WFDC2, SOX11, PTPRD, LOC283683, COL11A1, C1S, ARG2, MSANTD2, DPYD, PLOD2, IMPDH1, IGFBP1
